Citalopram (hydrobromide)_hTERT-HPNE
Homo sapiens, Harmonizome dataset Tahoe Therapeutics Tahoe 100M Perturbation Atlas

Citalopram (hydrobromide) perturbation in hTERT-HPNE cell line (Tahoe Therapeutics)

Set type: drug perturbation
Association: gene-drug perturbation associations by differential expression of gene following drug perturbation
Measurement: gene expression by RNA-seq

Increased expression (100):
- KCNMA1 (potassium calcium-activated channel subfamily M alpha 1)
- TRIO (trio Rho guanine nucleotide exchange factor)
- MYH9 (myosin heavy chain 9)
- RACK1 (receptor for activated C kinase 1)
- INTS6 (integrator complex subunit 6)
- ADAMTS6 (ADAM metallopeptidase with thrombospondin type 1 motif 6)
- EEF2 (eukaryotic translation elongation factor 2)
- GOLGA4 (golgin A4)
- HERC4 (HECT and RLD domain containing E3 ubiquitin protein ligase 4)
- HIVEP2 (HIVEP zinc finger 2)
- GBE1 (1,4-alpha-glucan branching enzyme 1)
- TNS1 (tensin 1)
- SAMD4A (sterile alpha motif domain containing 4A)
- FGFR1 (fibroblast growth factor receptor 1)
- FLNA (filamin A)
- ZSWIM6 (zinc finger SWIM-type containing 6)
- PPP1R15A (protein phosphatase 1 regulatory subunit 15A)
- AFF3 (ALF transcription elongation factor 3)
- HSPA5 (heat shock protein family A (Hsp70) member 5)
- NDRG1 (N-myc downstream regulated 1)
- HNRNPC (heterogeneous nuclear ribonucleoprotein C)
- RPL23 (ribosomal protein L23)
- DST (dystonin)
- JARID2 (jumonji and AT-rich interaction domain containing 2)
- AMPD3 (adenosine monophosphate deaminase 3)
- FMNL2 (formin like 2)
- NGLY1 (N-glycanase 1)
- MMAB (metabolism of cobalamin associated B)
- HNRNPA2B1 (heterogeneous nuclear ribonucleoprotein A2/B1)
- RPL3 (ribosomal protein L3)
- PDLIM5 (PDZ and LIM domain 5)
- SLC2A3 (solute carrier family 2 member 3)
- BNIP3L (BCL2 interacting protein 3 like)
- RPS6KC1 (ribosomal protein S6 kinase C1)
- SLC6A6 (solute carrier family 6 member 6)
- NUP58 (nucleoporin 58)
- PGM3 (phosphoglucomutase 3)
- CTBP2 (C-terminal binding protein 2)
- HELZ (helicase with zinc finger)
- CRY1 (cryptochrome circadian regulator 1)
- ASCC3 (activating signal cointegrator 1 complex subunit 3)
- UBR4 (ubiquitin protein ligase E3 component n-recognin 4)
- RASA2 (RAS p21 protein activator 2)
- TFG (trafficking from ER to golgi regulator)
- SRRM2 (serine/arginine repetitive matrix 2)
- ILF3 (interleukin enhancer binding factor 3)
- PPFIA1 (PPFI scaffold protein A1)
- FTL (ferritin light chain)
- ARHGAP21 (Rho GTPase activating protein 21)
- VCL (vinculin)
- MRPS6 (mitochondrial ribosomal protein S6)
- COPA (coat protein complex I subunit alpha)
- OGA (O-GlcNAcase)
- USP3 (ubiquitin specific peptidase 3)
- YBX1 (Y-box binding protein 1)
- PCBP3 (poly(rC) binding protein 3)
- NFE2L1 (NFE2 like bZIP transcription factor 1)
- TTC3 (tetratricopeptide repeat domain 3)
- VEGFA (vascular endothelial growth factor A)
- HNRNPU (heterogeneous nuclear ribonucleoprotein U)
- FNDC3B (fibronectin type III domain containing 3B)
- KDM4C (lysine demethylase 4C)
- AKAP9 (A-kinase anchoring protein 9)
- ITPR1 (inositol 1,4,5-trisphosphate receptor type 1)
- ZNF638 (zinc finger protein 638)
- ADAMTS16 (ADAM metallopeptidase with thrombospondin type 1 motif 16)
- EEF1A1 (eukaryotic translation elongation factor 1 alpha 1)
- SPAG9 (sperm associated antigen 9)
- ZCCHC7 (zinc finger CCHC-type containing 7)
- RPL13A (ribosomal protein L13a)
- SLC5A3 (solute carrier family 5 member 3)
- DUSP10 (dual specificity phosphatase 10)
- PMM2 (phosphomannomutase 2)
- NPTN (neuroplastin)
- DSCAM (DS cell adhesion molecule)
- NEDD4L (NEDD4 like E3 ubiquitin protein ligase)
- GIGYF2 (GRB10 interacting GYF protein 2)
- HUWE1 (HECT, UBA and WWE domain containing E3 ubiquitin protein ligase 1)
- MARCHF6 (membrane associated ring-CH-type finger 6)
- ZMIZ1 (zinc finger MIZ-type containing 1)
- PLEC (plectin)
- LIMCH1 (LIM and calponin homology domains 1)
- SMAD3 (SMAD family member 3)
- FNIP1 (folliculin interacting protein 1)
- ABL2 (ABL proto-oncogene 2, non-receptor tyrosine kinase)
- CABIN1 (calcineurin binding protein 1)
- HDLBP (high density lipoprotein binding protein)
- RCOR1 (REST corepressor 1)
- DIP2C (DIP2 acetate--CoA ligase C (putative))
- STC2 (stanniocalcin 2)
- CAMTA1 (calmodulin binding transcription activator 1)
- TLE4 (TLE family member 4, transcriptional corepressor)
- RAB8B (RAB8B, member RAS oncogene family)
- SNX14 (sorting nexin 14)
- CNOT1 (CCR4-NOT transcription complex subunit 1)
- ARIH1 (ariadne RBR E3 ubiquitin protein ligase 1)
- SPTBN1 (spectrin beta, non-erythrocytic 1)
- TNKS (tankyrase)
- FAM219A (family with sequence similarity 219 member A)
- LRBA (LPS responsive beige-like anchor protein)

Decreased expression (100):
VIM, SERPINE1, FN1, GAPDH, AKAP12, INHBA, COL1A1, MMP1, COL6A3, COL1A2, LIMS1, HLA-B, NALF1, TPT1, EMP1, HIPK2, SPARC, PAPPA, CD44, STC1, AHNAK, TGFBI, LTBP1, DCBLD2, HSP90B1,
LDHA, TIMP1, CLMP, ACTG1, MT2A, ANKRD28, PRKG1, TMSB10, PITPNC1, HMGA2, TPM4, FRMD4A, RPS6, POTEF, ANXA2, GREM1, MAP4K4, PKM, STXBP5, MYO10, PDIA3, ADAMTS12, TFPI2, ASPH, TANC2,
LOX, DNER, HSP90AA1, PHLDA1, CALM1, CCND1, CAV1, HLA-A, WNT5A, PABPC1, CAVIN1, COL6A2, TFPI, FOXP1, P4HB, KPNB1, TMEM158, MAML2, PNRC1, COL3A1, ITGA2, RPS24, VDAC1, UBC, ADGRB3,
RAI14, CTSB, SEPTIN11, PTPRG, IER3, COL5A2, CD59, LGALS1, PRRX1, BMPR2, P4HA1, RFX8, ZFP36L1, VCAN, HAS2, CANX, HIF1A, TNFAIP3, UACA, RAB7A, FBN1, PDE4D, RPL34, S100A6, ZBTB38
